Organism: Homo sapiens
Source: Harmonizome dataset Tahoe Therapeutics Tahoe 100M Perturbation Atlas
Set type: drug perturbation
Association: gene-drug perturbation associations by differential expression of gene following drug perturbation
Measurement: gene expression by RNA-seq

Increased expression (100):
FN1 APOB C3 PLCB1 ERRFI1 SERPINA1 SERPINA3 EEF2 SERPINE1 DSPP FNDC3B TF ELL2 ENO1 HSP90AB1 ITGA2 ITPR2 A2M GPC3 RALGAPA2 JMJD1C BCL2L1 SPTBN1 CFB SOD2
AFDN MYH9 FBF1 PEG3 SDC4 SEPTIN9 ACSL4 DSCAM ACSL3 ARHGAP9 NRIP1 SCD TRIM26 LCOR IGFBP1 EPAS1 SORL1 ABCA1 SMAD3 NEDD4L GPAM PTPN12 MTUS1 ITGB1 HIF1A
DOCK5 IGF2BP2 SFTPA2 EPB41L2 LRMDA MACF1 MRTFA RERE AHSG MBNL3 ITIH2 PLEC HSPD1 ICAM1 SOS1 WAC VCL CPE EIF4B FAT1 LYZ ITGAV PLOD2 AFF4 YAP1
CTNND1 IGF1R ABTB3 TRIO ABCA5 CD2AP ADAM9 MED13L FOXO1 NKD1 PHF3 TOP1 MBNL2 SPATS2L AKAP13 KDM6A SESTD1 MAP3K2 CSDE1 SERINC1 PCBP2 KDM7A TLK1 ATP1A4 MAN1A1

Decreased expression (100):
- IGF2 (insulin like growth factor 2)
- AKAP12 (A-kinase anchoring protein 12)
- MT2A (metallothionein 2A)
- ASPH (aspartate beta-hydroxylase)
- TMSB10 (thymosin beta 10)
- RPL23 (ribosomal protein L23)
- MAML2 (mastermind like transcriptional coactivator 2)
- GBE1 (1,4-alpha-glucan branching enzyme 1)
- RPLP1 (ribosomal protein lateral stalk subunit P1)
- APOA2 (apolipoprotein A2)
- MARCKS (myristoylated alanine rich protein kinase C substrate)
- TPT1 (tumor protein, translationally-controlled 1)
- RPS19 (ribosomal protein S19)
- HMGA1 (high mobility group AT-hook 1)
- GMDS (GDP-mannose 4,6-dehydratase)
- RPS8 (ribosomal protein S8)
- PITPNC1 (phosphatidylinositol transfer protein cytoplasmic 1)
- RPS12 (ribosomal protein S12)
- TIMP1 (TIMP metallopeptidase inhibitor 1)
- RPL35A (ribosomal protein L35a)
- STK17A (serine/threonine kinase 17a)
- RPS6 (ribosomal protein S6)
- AGAP1 (ArfGAP with GTPase domain, ankyrin repeat and PH domain 1)
- ISG15 (ISG15 ubiquitin like modifier)
- DTNA (dystrobrevin alpha)
- RPL11 (ribosomal protein L11)
- RPS3 (ribosomal protein S3)
- RPL34 (ribosomal protein L34)
- DCBLD2 (discoidin, CUB and LCCL domain containing 2)
- NPAS2 (neuronal PAS domain protein 2)
- GK (glycerol kinase)
- GAPDH (glyceraldehyde-3-phosphate dehydrogenase)
- HSP90B1 (heat shock protein 90 beta family member 1)
- RNF213 (ring finger protein 213)
- RASGRF2 (Ras protein specific guanine nucleotide releasing factor 2)
- RPL37A (ribosomal protein L37a)
- RPS14 (ribosomal protein S14)
- RPL26 (ribosomal protein L26)
- RPS21 (ribosomal protein S21)
- RPL5 (ribosomal protein L5)
- RPL27 (ribosomal protein L27)
- PLXDC2 (plexin domain containing 2)
- RPL9 (ribosomal protein L9)
- ZBTB20 (zinc finger and BTB domain containing 20)
- FRMD5 (FERM domain containing 5)
- RPS29 (ribosomal protein S29)
- INTS6 (integrator complex subunit 6)
- NAP1L1 (nucleosome assembly protein 1 like 1)
- HDAC4 (histone deacetylase 4)
- RPS13 (ribosomal protein S13)
- PLIN2 (perilipin 2)
- RPL35 (ribosomal protein L35)
- PDGFB (platelet derived growth factor subunit B)
- RPLP2 (ribosomal protein lateral stalk subunit P2)
- RPL12 (ribosomal protein L12)
- RAD51B (RAD51 paralog B)
- ESYT2 (extended synaptotagmin 2)
- RPL32 (ribosomal protein L32)
- RPL38 (ribosomal protein L38)
- RPS24 (ribosomal protein S24)
- GNAS (GNAS complex locus)
- WSB1 (WD repeat and SOCS box containing 1)
- ARIH1 (ariadne RBR E3 ubiquitin protein ligase 1)
- RPL36 (ribosomal protein L36)
- RIGI (RNA sensor RIG-I)
- RPL31 (ribosomal protein L31)
- NPR2 (natriuretic peptide receptor 2)
- NDRG1 (N-myc downstream regulated 1)
- FTL (ferritin light chain)
- COX4I1 (cytochrome c oxidase subunit 4I1)
- ATP10A (ATPase phospholipid transporting 10A (putative))
- CD55 (CD55 molecule (Cromer blood group))
- RPL28 (ribosomal protein L28)
- IFI6 (interferon alpha inducible protein 6)
- PLSCR1 (phospholipid scramblase 1)
- RPS6KA3 (ribosomal protein S6 kinase A3)
- STAT1 (signal transducer and activator of transcription 1)
- ATP5F1E (ATP synthase F1 subunit epsilon)
- DHRSX (dehydrogenase/reductase X-linked)
- RPS20 (ribosomal protein S20)
- SLC9A1 (solute carrier family 9 member A1)
- PNRC1 (proline rich nuclear receptor coactivator 1)
- RPS23 (ribosomal protein S23)
- RPS25 (ribosomal protein S25)
- SUPT3H (SPT3 homolog, SAGA and STAGA complex component)
- LRRC23 (leucine rich repeat containing 23)
- PSMA7 (proteasome 20S subunit alpha 7)
- EIF5B (eukaryotic translation initiation factor 5B)
- MAGI2 (membrane associated guanylate kinase, WW and PDZ domain containing 2)
- EIF2S2 (eukaryotic translation initiation factor 2 subunit beta)
- IFITM1 (interferon induced transmembrane protein 1)
- IFIH1 (interferon induced with helicase C domain 1)
- SLC38A1 (solute carrier family 38 member 1)
- CHST15 (carbohydrate sulfotransferase 15)
- DDX18 (DEAD-box helicase 18)
- SOX4 (SRY-box transcription factor 4)
- SEC24A (SEC24 homolog A, COPII component)
- BMERB1 (bMERB domain containing 1)
- SOX5 (SRY-box transcription factor 5)
- MX2 (MX dynamin like GTPase 2)

Gene set: Dapagliflozin_HepG2/C3A
Dapagliflozin perturbation in HepG2/C3A cell line (Tahoe Therapeutics)
